# BAY1125976_SW 1088

Organism: Homo sapiens
Source: Harmonizome dataset Tahoe Therapeutics Tahoe 100M Perturbation Atlas
Set type: drug perturbation
Association: gene-drug perturbation associations by differential expression of gene following drug perturbation
Measurement: gene expression by RNA-seq

BAY1125976 perturbation in SW 1088 cell line (Tahoe Therapeutics)

Increased expression (100):
MYH9, HSP90B1, TMSB10, HSP90AA1, MT2A, ZSWIM6, HSP90AB1, PLOD2, PTMA, PPP1R15A, GAPDH, YWHAZ, ADM, RPS12, RPL11, PKM, RPLP1, RPL37A, RPS6, TGFBI, NPM1, RPL26, B2M, CALR, ANGPTL4,
RPS17, CALM2, TMSB4X, NAP1L1, ENO1, RPL12, APLP2, CD44, ATP2B1, SERPINE1, HSPD1, BNIP3, CTNND1, WWOX, FAT1, IGFBP7, RPL31, RPL3, CRIM1, PLEC, ASPH, HNRNPA2B1, RPL17-C18orf32, TOMM7, HNRNPA1,
RPL13A, RPS8, RPL35, RPL5, TPI1, TPM3, EMP1, IMMP2L, ANKRD12, RPS19, EXT1, RAD21, CSNK1A1, HILPDA, ARID1B, ERC2, HSPA8, PRELID2, RPS27A, RPLP2, NFE2L1, LGALS3, SKP1, RPL34, FAM53C,
ABL2, ITGB1, LDHA, TIMP3, RPS14, VCL, LMO7, RPL37, RPS2, CLIC4, FTL, CCND1, SETBP1, S100A10, RPL36, CTNNB1, TXNRD1, RPL23, BRD2, RPS15A, CALD1, RPS25, EPS8, HYOU1, RAB2A

Decreased expression (100):
- COL6A3 (collagen type VI alpha 3 chain)
- IGFBP3 (insulin like growth factor binding protein 3)
- CDH13 (cadherin 13)
- SPARC (secreted protein acidic and cysteine rich)
- F3 (coagulation factor III, tissue factor)
- CXCL8 (C-X-C motif chemokine ligand 8)
- EGFR (epidermal growth factor receptor)
- NDRG1 (N-myc downstream regulated 1)
- COL1A2 (collagen type I alpha 2 chain)
- HYCC1 (hyccin PI4KA lipid kinase complex subunit 1)
- ZC3HAV1 (zinc finger CCCH-type containing, antiviral 1)
- NRXN3 (neurexin 3)
- LOX (lysyl oxidase)
- TFPI (tissue factor pathway inhibitor)
- PHLDA1 (pleckstrin homology like domain family A member 1)
- SOD2 (superoxide dismutase 2)
- TNS3 (tensin 3)
- DPYD (dihydropyrimidine dehydrogenase)
- GOLGA4 (golgin A4)
- SEMA5A (semaphorin 5A)
- CALU (calumenin)
- PTPN12 (protein tyrosine phosphatase non-receptor type 12)
- STC1 (stanniocalcin 1)
- COL1A1 (collagen type I alpha 1 chain)
- ABCA1 (ATP binding cassette subfamily A member 1)
- NAMPT (nicotinamide phosphoribosyltransferase)
- IL6 (interleukin 6)
- TMEM165 (transmembrane protein 165)
- TM4SF1 (transmembrane 4 L six family member 1)
- KAZN (kazrin, periplakin interacting protein)
- ITPR1 (inositol 1,4,5-trisphosphate receptor type 1)
- POTEF (POTE ankyrin domain family member F)
- DNAH11 (dynein axonemal heavy chain 11)
- AGAP1 (ArfGAP with GTPase domain, ankyrin repeat and PH domain 1)
- LMAN1 (lectin, mannose binding 1)
- MAP1B (microtubule associated protein 1B)
- LIMS1 (LIM zinc finger domain containing 1)
- SEC31A (SEC31 homolog A, COPII component)
- MAP1LC3B (microtubule associated protein 1 light chain 3 beta)
- FNIP1 (folliculin interacting protein 1)
- ITGA2 (integrin subunit alpha 2)
- TMEM158 (transmembrane protein 158)
- ZMYND8 (zinc finger MYND-type containing 8)
- GARS1 (glycyl-tRNA synthetase 1)
- ITGA3 (integrin subunit alpha 3)
- KMT2E (lysine methyltransferase 2E (inactive))
- KLF7 (KLF transcription factor 7)
- COL6A1 (collagen type VI alpha 1 chain)
- ATP13A3 (ATPase 13A3)
- CDK13 (cyclin dependent kinase 13)
- ZCCHC7 (zinc finger CCHC-type containing 7)
- HIPK2 (homeodomain interacting protein kinase 2)
- P4HA1 (prolyl 4-hydroxylase subunit alpha 1)
- MACF1 (microtubule actin crosslinking factor 1)
- UBC (ubiquitin C)
- TENT5A (terminal nucleotidyltransferase 5A)
- P4HB (prolyl 4-hydroxylase subunit beta)
- AP3B1 (adaptor related protein complex 3 subunit beta 1)
- RABGEF1 (RAB guanine nucleotide exchange factor 1)
- LOXL2 (lysyl oxidase like 2)
- AHNAK (AHNAK nucleoprotein)
- ARF4 (ARF GTPase 4)
- JARID2 (jumonji and AT-rich interaction domain containing 2)
- ITGA5 (integrin subunit alpha 5)
- MON2 (MON2 regulator of endosome-to-Golgi trafficking)
- HLA-C (major histocompatibility complex, class I, C)
- HP1BP3 (heterochromatin protein 1 binding protein 3)
- LPP (LIM domain containing preferred translocation partner in lipoma)
- ROBO1 (roundabout guidance receptor 1)
- ANKIB1 (ankyrin repeat and IBR domain containing 1)
- ANKRD28 (ankyrin repeat domain 28)
- NAV2 (neuron navigator 2)
- WSB1 (WD repeat and SOCS box containing 1)
- ATXN1 (ataxin 1)
- EXOC4 (exocyst complex component 4)
- MKLN1 (muskelin 1)
- NFKBIZ (NFKB inhibitor zeta)
- FTH1 (ferritin heavy chain 1)
- ZFAND3 (zinc finger AN1-type containing 3)
- RPS6KC1 (ribosomal protein S6 kinase C1)
- HSPA9 (heat shock protein family A (Hsp70) member 9)
- MT1X (metallothionein 1X)
- PRRC1 (proline rich coiled-coil 1)
- PSD3 (pleckstrin and Sec7 domain containing 3)
- CUL1 (cullin 1)
- CCNI (cyclin I)
- ELF2 (E74 like ETS transcription factor 2)
- RERE (arginine-glutamic acid dipeptide repeats)
- MBD5 (methyl-CpG binding domain protein 5)
- ITCH (itchy E3 ubiquitin protein ligase)
- COL5A2 (collagen type V alpha 2 chain)
- SLC38A2 (solute carrier family 38 member 2)
- NF1 (neurofibromin 1)
- SPAG9 (sperm associated antigen 9)
- PRKRIP1 (PRKR interacting protein 1)
- MINDY2 (MINDY lysine 48 deubiquitinase 2)
- TNNC1 (troponin C1, slow skeletal and cardiac type)
- SKIC3 (SKI3 subunit of superkiller complex)
- MORF4L2 (mortality factor 4 like 2)
- ANKRD17 (ankyrin repeat domain 17)
